# CPC013 PC3 6H-BRD-K80346834-10.0

Organism: Homo sapiens
Source: Enrichr library LINCS L1000 Chem Pert
Set type: genes differentially expressed after treatment with a drug or compound
Resource: https://clue.io/

Up-regulated or higher (74):
- AASS (aminoadipate-semialdehyde synthase)
- ABCD3 (ATP binding cassette subfamily D member 3)
- ABR (ABR activator of RhoGEF and GTPase)
- ADH5 (alcohol dehydrogenase 5 (class III), chi polypeptide)
- APOE (apolipoprotein E)
- ATP6V1E1 (ATPase H+ transporting V1 subunit E1)
- C11orf71 (chromosome 11 open reading frame 71)
- C14orf93 (chromosome 14 open reading frame 93)
- CACNG5 (calcium voltage-gated channel auxiliary subunit gamma 5)
- CAPRIN1 (cell cycle associated protein 1)
- CASP1 (caspase 1)
- CCDC59 (coiled-coil domain containing 59)
- CCL18 (C-C motif chemokine ligand 18)
- CD44 (CD44 molecule (IN blood group))
- CLEC16A (C-type lectin domain containing 16A)
- DGCR11 (DiGeorge syndrome critical region gene 11)
- DICER1 (dicer 1, ribonuclease III)
- ELAVL4 (ELAV like RNA binding protein 4)
- EPHX2 (epoxide hydrolase 2)
- FOXC2 (forkhead box C2)
- GAPDH (glyceraldehyde-3-phosphate dehydrogenase)
- HFE (homeostatic iron regulator)
- HMOX1 (heme oxygenase 1)
- HNF4G (hepatocyte nuclear factor 4 gamma)
- HOMER2 (homer scaffold protein 2)
- HSP90B1 (heat shock protein 90 beta family member 1)
- HSPH1 (heat shock protein family H (Hsp110) member 1)
- IDS (iduronate 2-sulfatase)
- IDUA (alpha-L-iduronidase)
- IGHM (immunoglobulin heavy constant mu)
- IL17RC (interleukin 17 receptor C)
- INVS (inversin)
- ITGB3 (integrin subunit beta 3)
- ITM2B (integral membrane protein 2B)
- KDM4C (lysine demethylase 4C)
- KLHL21 (kelch like family member 21)
- LAP3 (leucine aminopeptidase 3)
- MAGOHB (mago homolog B, exon junction complex subunit)
- MAP4K5 (mitogen-activated protein kinase kinase kinase kinase 5)
- MCTP1 (multiple C2 and transmembrane domain containing 1)
- MELK (maternal embryonic leucine zipper kinase)
- NPEPL1 (aminopeptidase like 1)
- NPM1 (nucleophosmin 1)
- NPR1 (natriuretic peptide receptor 1)
- NPTN (neuroplastin)
- NPTX1 (neuronal pentraxin 1)
- NR2E3 (nuclear receptor subfamily 2 group E member 3)
- NRG1 (neuregulin 1)
- NRP2 (neuropilin 2)
- PHGDH (phosphoglycerate dehydrogenase)
- PKLR (pyruvate kinase L/R)
- PNOC (prepronociceptin)
- POLD4 (DNA polymerase delta 4, accessory subunit)
- PPCDC (phosphopantothenoylcysteine decarboxylase)
- PPP1CA (protein phosphatase 1 catalytic subunit alpha)
- PRB1 (proline rich protein BstNI subfamily 1)
- PRCP (prolylcarboxypeptidase)
- PRLH (prolactin releasing hormone)
- PTK2B (protein tyrosine kinase 2 beta)
- PTMA (prothymosin alpha)
- REEP4 (receptor accessory protein 4)
- RITA1 (RBPJ interacting and tubulin associated 1)
- RNF34 (ring finger protein 34)
- SIRT3 (sirtuin 3)
- SMYD3 (SET and MYND domain containing 3)
- TADA3 (transcriptional adaptor 3)
- TAF4 (TATA-box binding protein associated factor 4)
- TBC1D1 (TBC1 domain family member 1)
- TG (thyroglobulin)
- TJAP1 (tight junction associated protein 1)
- TLR5 (toll like receptor 5)
- TM4SF1 (transmembrane 4 L six family member 1)
- ZC3H7B (zinc finger CCCH-type containing 7B)
- ZNF586 (zinc finger protein 586)

Down-regulated or lower (23):
- AAGAB (alpha and gamma adaptin binding protein)
- BAIAP2 (BAR/IMD domain containing adaptor protein 2)
- KIF5C (kinesin family member 5C)
- EIF1AX (eukaryotic translation initiation factor 1A X-linked)
- ALPL (alkaline phosphatase, biomineralization associated)
- ADGRB1 (adhesion G protein-coupled receptor B1)
- GABRA4 (gamma-aminobutyric acid type A receptor subunit alpha4)
- BAD (BCL2 associated agonist of cell death)
- CACNB1 (calcium voltage-gated channel auxiliary subunit beta 1)
- CLPP (caseinolytic mitochondrial matrix peptidase proteolytic subunit)
- BAHD1 (bromo adjacent homology domain containing 1)
- RUVBL1 (RuvB like AAA ATPase 1)
- NOS3 (nitric oxide synthase 3)
- BAHCC1 (BAH domain and coiled-coil containing 1)
- GNA14 (G protein subunit alpha 14)
- ACSBG1 (acyl-CoA synthetase bubblegum family member 1)
- CHIC2 (cysteine rich hydrophobic domain 2)
- ATP9A (ATPase phospholipid transporting 9A)
- AK2 (adenylate kinase 2)
- BABAM2 (BRISC and BRCA1 A complex member 2)
- GLUD2 (glutamate dehydrogenase 2)
- DYNLL1 (dynein light chain LC8-type 1)
- ITGA2B (integrin subunit alpha 2b)
